Gene list: CPC013 MCF7 6H-BRD-K50140147-10.0
Species: Homo sapiens
Database: Enrichr library LINCS L1000 Chem Pert
Set type: genes differentially expressed after treatment with a drug or compound
Resource: https://clue.io/

Up-regulated or higher (123):
AASS, ABI2, ADCY9, ADCYAP1, AGRN, ALDH4A1, ALOX5AP, ANGPT2, ANXA11, AP2S1, APOBEC3A, APOBEC3B, APPBP2, ARHGAP33, ARID5B, ARIH1, ATF4, AURKA, BAHCC1, BAP1, BCKDK, BCL10, BCL7C, BNC2, BTF3P11,
CARMIL1, CAST, CCND2, CDC14B, CDK13, CDKN2D, CEP76, CFH, CLDN7, COCH, COLGALT2, COPS8, CPA2, CYP1A2, CYP51A1, DKK3, DMWD, DNAI2, DYNC1LI2, EDA2R, EI24, EIF1AX, ENPP1, EPHX2, EPN2,
EPS8, ERG28, FAM234B, GJD2, H2BC4, HBB, IER3, IGHM, IL16, IMPG1, IPO7, ITCH, ITGB3, KANSL2, KAT2B, KBTBD11, KCND3, KLHL26, LAMA5, LDLRAP1, LIMCH1, LMAN2L, LMBR1L, LOXL1, LSM14A,
MAB21L1, MARS1, MIIP, MIS18A, NABP1, NEU2, NPBWR2, NR0B2, NR2F6, NRG1, ODR4, P4HA2, PATJ, PDE4DIP, PKLR, PKP3, PMP22, PNLIPRP2, PNP, POU3F2, PRKAG2, PROS1, PTMA, PTPRC, RAD50,
RFX1, RPL18, SDHAF3, SIGLEC8, SNX6, SOX11, SPICE1, SSBP2, ST3GAL6, TAF1A, TALDO1, TANC2, TAOK2, TAPBPL, TBC1D1, TCP10L3, THAP1, TLCD3A, TRIM13, WASHC3, WBP1L, WSB1, WSB2

Down-regulated or lower (71):
ADM, FDFT1, COMT, NRAS, NUP133, ACAA1, HROB, ARNT2, PRKCQ, GIP, ADGRE3, ARL6IP4, EGFL6, BMP15, ABCC6, COL4A3, HOXA10, CEP85, CSPG4, FTSJ1, AKR1C1, IL1B, DR1, ARFIP2, RFC2,
LRP10, RFX5, PHKG2, ACSBG1, SLC19A4P, DSCC1, GUCY1A2, FAM149B1, ATP6V1D, BCAP29, EGR4, CCNF, TXNL4B, SESN1, RAC2, ANO10, LHX1, FH, DNAJC1, APOBEC3F, BLZF1, ACTN2, DNAJA3, H3C11, ARHGAP25,
DAG1, VPS28, PLK1, CHAF1B, CDC6, KXD1, EGFR, SKIC2, HADHA, NGRN, CLDN18, C3, CD164, DPP6, BACH1, MELK, TFDP1, CD58, CADM4, CCT8L2, ICAM3
